Organism: Homo sapiens
Source: CM4AI KOLF21J CRISPRi Gene Perturbation Atlas, Harmonizome

Up-regulated genes (286):
AAMP, ABCA2, ABCC8, ABCC9, ABHD15, ACAD8, ACE, ACP4, ACSL6, ACSS1, ACTG2, ADH6, ADORA2A, AGT, AJM1, AKR7L, ALG1, ALPK2, AMDHD1, AMER2, AMER3, AMMECR1L, APAF1, AQP8, ARHGEF33,
ARR3, ARSI, ART3, ASAH2, ASB18, ASB2, ATP1A4, ATP2A2, AURKC, BABAM2, BATF, BFSP2, BNC1, BORA, BTC, BTG3, BTNL2, C17orf107, C19orf67, C1QL1, C1QL2, C20orf144, C5, C5orf63, C6orf58,
CABP7, CACNA1S, CCDC170, CCDC177, CCL25, CCL5, CCN6, CCR8, CD36, CD48, CD8A, CDC20B, CDC42EP5, CDH8, CEACAM16, CELF3, CFAP119, CFAP90, CIB3, CLCN1, CLDN2, CLEC20A, CLIC5, COL20A1, COL9A2,
COXFA4L2, CPSF6, CRB2, CRYGS, CST4, CXCL14, CYP26B1, CYP2A13, CYP4Z1, DCLK3, DCT, DENND2D, DHRS9, DNAAF1, DNAAF3, DNAH7, DND1, DPEP2NB, DRC5, DRP2, DUSP29, EIF4G3, EMILIN1, ENPP6, EPB42,
FAM178B, FAM209B, FAM241B, FAM43B, FAM81B, FAM90A1, FASTKD5, FGL1, FNTB, FRMD3, FXYD3, GALNT6, GALNT9, GCOM1, GJA4, GK3, GLS2, GML, GNAT2, GOLGA8J, GPR150, GSTM2, H3C14, HCK, HCRTR1,
HERPUD1, HFE, HNRNPUL2, HRH4, HSPA1L, HTR6, HUS1B, IL18R1, IZUMO1, JOSD2, KCTD11, KCTD5, KLHL1, KRT80, LIPE, LIX1, LMNA, LRRC31, LRRC74A, LRRK1, LYZ, LZTFL1, MAB21L2, MAGEA4, MAP1LC3C,
MCHR1, MED17, MEIOB, MEIS1, MILR1, MMP12, MPP4, MRLN, MSI1, MSX2, MTTP, MYO1H, MYOC, NAA11, NIBAN3, NKX2-5, NKX6-2, NNMT, NOD2, NOS2, NOTCH2NLR, NOTCH4, NPC1L1, NPIPA5, NPIPB15,
NPIPB2, NPM2, NPPA, NPPC, NRGN, NUTM2A, NXF2, OAZ3, OLIG1, OPRL1, OR14A2, OR2AG2, ORC2, OVGP1, PCDH18, PDCL2, PGBD4, PHF24, PHOX2A, PHYHIPL, PIH1D2, PIK3C2G, PKP1, PRELP, PRICKLE3,
PRR22, PRR35, PRTN3, PSD2, PSMC5, PSORS1C1, PTGR3, QPCTL, RAB40A, RASAL3, RASEF, RASGRF1, RAVER1, RDM1, RIPPLY2, RSPH6A, RSPH9, RTL8C, RUNDC3B, S100A1, SAMD11, SCARA5, SCNN1D, SDC1, SEC63,
SERPINA10, SERPINI2, SFRP4, SGCG, SH2D2A, SHC2, SHE, SIK3, SLC17A3, SLC25A32, SLC30A4, SLC6A1, SLC9A2, SLCO2A1, SMCO3, SMIM45, SOX3, SP100, SPATA9, SPMIP10, STAB1, STAM, STAM2, STARD9, SULT2B1,
SUPT5H, SUSD2, SYCE3, TAL2, TAPBPL, TAS2R19, TBK1, TBPL2, TBX15, TFAP2E, THSD1, TIE1, TM4SF19, TMEM88, TMPRSS4, TNR, TP63, TRIM31, TRIO, TRPM5, TSKS, TWIST1, UGT1A8, ULBP3, UTP23,
UXS1, WASHC5, WDR64, WT1, ZC3H15, ZDHHC21, ZFP92, ZNF575, ZNF843, ZP1, ZPBP

Silenced gene: PPP1R3C
